# ANTXR1

Organism: Homo sapiens
Source: CM4AI KOLF21J CRISPRi Gene Perturbation Atlas, Harmonizome

Up-regulated genes (227):
MINAR1, OR4N2, CD86, HES2, H1-6, CLDN9, TTR, CLEC4C, KCNK9, OR2A25, PDF, RAD51AP2, SCN2B, ACADM, SLC4A1, CHRNB4, GAD1, OTUD6A, OR51B5, IRX1, CDHR3, SPACDR, DNAAF1, GOLGA6C, HLA-DOB,
SORBS2, TMEM100, MAPK11, LYNX1, PRSS41, MARCHF10, FBXO40, CFAP65, POR, GBP4, CYP1A2, DMRTB1, FAM177B, PLET1, MPIG6B, OXER1, MZB1, NAPSA, SPMIP11, ISG20, C10orf143, MORN5, SLC15A5, KLK7, C4BPA,
RGPD4, PSME3IP1, SHOX, FEZF1, GREP1, LEMD1, GOLGA8R, SCN10A, C1GALT1C1L, NAA11, DIAPH1, MS4A15, TBX15, TAT, ASCL1, XPNPEP2, TEX26, HAPLN2, WFDC5, F13B, CIB3, HES3, AADACL3, C17orf107, WDR38,
IFITM5, GATA1, MMP1, SH3TC1, EGR2, STX11, TPGS1, IFI27L1, ALDH3B2, SAG, HAS1, KCNT1, ALX4, CPLANE2, IL10RA, NXPE1, XKRX, ISM2, RNF39, ASIC4, SOX1, ZNF98, NKAIN2, MIOX, DUSP8,
WDTC1, WDR44, OR52E5, POLG, PLEK2, BTN1A1, CCDC154, LRRC10B, SERPINB3, THTPA, IL33, RNF183, PATE2, ITIH2, SIX2, OR14A16, TMC7, AIPL1, RP1, CKM, ALCAM, DIXDC1, CYP2E1, STRBP, DEFB131B,
GRAPL, C9orf152, CBARP, MSGN1, TBXT, REN, TMEM217, CDHR5, CCN6, VWA5B2, ADAMTSL2, LY6L, CCL25, UGT8, MICA, AKR1A1, NOC4L, DBH, ASCL2, CDKN2B, ALOX15B, PSMB3, BBS10, GJB3, SLCO1B1,
NUTF2, CELA3A, FOXA2, RFPL3, APOF, PTP4A1, C1QTNF9, MAB21L3, MAPKAPK2, ESPNL, SLC17A3, STEAP4, NECTIN2, ADH4, PNPLA1, NKAPL, GBX2, DIPK2B, NR5A1, CFAP20DC, GJB4, ATP2B3, MAGOHB, PGA3, SLFN14,
AKR1B10, PNLIPRP2, IDI2, ORC3, C9orf85, MSH2, OPTC, MUC6, USP37, PADI1, TAL1, PSORS1C1, CEBPA, C19orf73, EML4, CD200R1, SACK1H, TRAPPC8, SYT5, ANKRD61, AK5, NPY4R2, TEKT1, LY6H, NLRP14,
QRFP, SIGLEC5, ADTRP, TSSK2, RAB8B, HSPG2, CNR2, CYB561, DNPEP, IRF2BP2, NAT2, RNF133, AKR7L, PCDH8, TMPRSS4, ARG1, AGR2, AWAT1, IL17B, TNFRSF17, ORM2, OR2D3, TMEM61, GLUD2, CLDN22,
SSTR5, BTBD16
